# CEBPG KO MOUSE GSE47777 CREEDSID GENE 3104 DOWN

Organism: Mus musculus (genes given as human orthologs)
Source: ChEA3 benchmark signatures
Content: genes that go down after a single transcription factor is knocked out, knocked down or overexpressed (GEO study)

Genes (197):
TNMD, CAMK2N1, OLFML3, ALDH18A1, SNORD123, CDKN2B, CSRP2, H19, PKP1, APOBR, TUBB3, COL6A2, DKK3, NFIL3, TENM3, PRKD1, MEOX1, OGN, PLPP5, COL5A1, GPC4, THBS3, MEX3B, CD248, MEDAG,
LOXL1, LSP1, DHCR24, FBLN5, RGS4, NUPR1, SEC23A, TENT5A, COL3A1, PDGFC, DMRTA2, PGM5, PAPPA, NIBAN1, FURIN, CPA6, HEY1, CTHRC1, SHOX2, ADAMTSL3, GUCY1B1, COL6A1, NPAS4, CDC42EP1, CCN5,
AVPR1A, FIBIN, FAP, COL8A2, MEI4, ALDH1L2, CHAC1, ASPN, FBXO32, POSTN, SLC6A9, COPZ2, COL6A3, FADS2, MTHFD2, MYO7A, SORCS2, FBN2, SARS1, EGR2, IDI1, SEC24D, CASP12, LDLR, CCN4,
CPLX2, ALDH1A2, TPPP3, SLC7A5, TGFB2, NAP1L5, NPR3, KLHL29, HS6ST1, RPL22L1, SPRR1A, RTL3, FBN1, NREP, MVD, SLC7A11, ADAMTS4, COL1A2, KIF26B, SEC16B, COL11A1, MYH9, PYCR1, GPT2, ACOT2,
ATP8B1, PCSK9, PCDH11X, HTRA1, LONP1, ICE1, C1QTNF3, MFAP4, TGFB3, GFRA1, MAGED1, FAM114A1, ACAT2, ALDH1A3, RBP1, LSS, DACT1, TNC, CREB3L1, GJB2, PSPH, HEYL, CTH, SQLE, KCTD15,
PDGFRL, CCN3, RCN3, PDE8B, SPRY1, SEPTIN5, MDFIC, PDGFRB, ANKRD52, CYP51A1, ABI3BP, CD207, TNFRSF11B, ADAMTS6, LRRC17, LCE1F, INSIG1, PHF10, LDB2, CARD10, CYB5R1, GMPPB, GLCE, EPRS1, ZBTB18,
CCDC80, ATF5, DDX3Y, SOX11, DNM3OS, ASNS, CRISPLD2, TANC1, BACH2, RFLNB, ARID5A, FGF21, HEY2, COL27A1, PCK2, LARS1, SHMT2, RGL1, PTN, KDELR3, RGCC, ISOC1, EPHA3, CORO2B, ELN,
TGFBI, CPNE8, SLC7A3, FMOD, TRIB3, RNF150, EGR1, STARD4, CDR2, PDE5A, SLIT3, AGAP1, DACH2, COL1A1, IGFBP6, HMGCS1, GJB3, TMEM119, VLDLR, PTH1R, FN1, PSAT1
